# 3hr erythromycin ethylsuccinate

Organism: Rattus norvegicus
Source: Enrichr library TG GATES 2020
Set type: genes differentially expressed in rat or human cells and tissues after a compound
Resource: https://toxico.nibiohn.go.jp/english/

Genes (82):
Mab21l3, Efna1, Bckdhb, ZFP750, Ythdf2, Gadd45g, Paip1, Epb41l5, Bcl6, Pbsn, Tuba4a, Inhba, Mt2, Icam1, Rab30, Jun, LOC100912167, Zscan5b, Nfkbiz, Fgf21, Grem2, Nr1d1, Smc2, Nfkbia, Mfsd2a,
Itsn2, Alas1, Mrpl52, Rgs16, Zfp207, Dusp1, Nfic, Onecut2, Pafah1b3, Zfp212, Hhex, Tgif1, Chi3l1, Lyst, Hacl1, Akap8l, LOC100912151, Flvcr2, Insig1, Mafb, LOC102553917, Rbm48, Epha2, Elmod3, Hnrnpu,
Cish, Zfp385b, Sltm, C2h4orf33, Mbnl3, Nedd9, Cyfip2, Ccnl2, Egr1, Idi1, Hes1, Myc, Rnf152, Klf10, Rchy1, Osbpl3, Ifgga2l1, Vgll4, Klf11, Rapgef4, Ctdspl, Nrip1, Esm1, Rtn4rl1, Snrnp48,
Clu, Eif4ebp2, Id4, Got1, Arrdc3, Cd44, Ubash3a
